# YWHAE

Organism: Homo sapiens
Source: Harmonizome dataset CM4AI KOLF21J CRISPRi Gene Perturbation Atlas
Set type: gene perturbation
Association: gene-gene perturbation associations by differential expression of gene A following perturbation of gene B
Measurement: gene expression by RNA-seq

tyrosine 3-monooxygenase/tryptophan 5-monooxygenase activation protein, epsilon. This gene product belongs to the 14-3-3 family of proteins which mediate signal transduction by binding to phosphoserine-containing proteins. This highly conserved protein family is found in both plants and mammals, and this protein is 100% identical to the mouse ortholog. It interacts with CDC25 phosphatases, RAF1 and IRS1 proteins, suggesting its role in diverse biochemical activities related to signal transduction, such as cell division and regulation of insulin sensitivity. It has also been implicated in the pathogenesis of small cell lung cancer. Two transcript variants, one protein-coding and the other non-protein-coding, have been found for this gene. [provided by RefSeq, Aug 2008] (NCBI Entrez Gene Database, 7531)

Increased expression (219):
FAM153A, PDYN, DGAT2L6, GPR151, RSPO1, GYPE, ADAD2, MYOM3, GIMAP2, OTUD6A, RAX, TNFRSF6B, TBX21, NTRK2, PIGZ, CCDC116, FAM90A26, MYBPHL, OR5B12, PI16, ANKRD22, POSTN, NOTUM, MS4A14, SPACA5,
FAM181B, NMUR1, GAD2, FOLH1, DDX53, MS4A6A, CYP17A1, CD34, GSTT2, PTGS2, TNS4, OCM2, CD68, TCP11, TRPC5OS, PRDM13, PRDM12, BMP3, BMP5, PITX3, LOC122394732, OTOS, OR10H1, GPX5, STMN4,
PDC, TRIM31, ACSL5, IMPG1, PRDM7, PTH1R, GIPC3, SPMAP1, ZC3H11C, NOTCH2NLB, RHEX, SERTM2, STPG3, H2BC3, DEPP1, SELE, MS4A3, ASZ1, GDF9, AGT, DAO, LOC122455340, CFAP99, ARL5C, PTPRH,
PRB4, CDX1, OR2A1, OR2AT4, CACNA1S, GPR85, OOSP1, PTH, CDKN2C, CCR4, TCF23, NPFF, LECT2, SLAMF1, ERAS, C5AR2, KCNK3, KCNK4, ZNF132, NXNL1, CST7, SLC6A17, TPSB2, TRADD, LRRC46,
FNDC1, GAL3ST2, ZXDA, ALOX15B, OR4D10, OR13A1, CEACAM16, HOXD3, PHOSPHO1, MBOAT4, PKDREJ, CBX8, IBSP, MOG, KLHDC1, CASQ1, HPGDS, EOMES, CCDC178, FOXS1, PRH2, NR5A1, AMN, IL36R, SMR3B,
COX7B2, CHI3L2, KLK14, PTPN22, ITGA11, RBM28, CFI, GPBAR1, LAMP3, OPN1LW, TRPM5, IFITM10, CEACAM20, ARGFX, PTPN7, TAS2R42, MLC1, HEPACAM, TMPRSS13, TGM7, OR51I2, LANCL3, GPRC5D, BANF2, ISLR2,
PLGLB2, BOD1L2, IL33, PXT1, NBPF10, AQP4, LAMA4, SPACA9, CEP126, CENPV, NHSL2, NGEF, KIF19, SPON2, CDKL5, PAXIP1, TRIM37, CDH6, INO80D, ACOT7, ZNF14, AP2A2, UQCC1, UBQLN4, TMEM204,
LURAP1L, RIMKLB, MISP3, PGLYRP1, RAD51B, CTBP1, SLC25A43, SRSF12, PATL1, ESD, KCNB2, VPS72, FEM1C, DPH6, RPUSD1, FGD3, RPL32, TMEM161A, TYW3, HMGXB4, FYCO1, ZSCAN31, CXorf38, GPHRB, ARHGEF2,
KCTD6, ZFHX3, ROBO2, MAML1, RUSC2, MIB2, SAYSD1, KCNJ10, HMGXB3, TNFAIP8, PRKRA, APOM, TTBK2, PCDHGA10, EPAS1, ANGPTL4, NFIC, SIRT2, BZW2

Decreased expression (109):
TRIM38, ITPKB, EGFL6, NT5E, OXCT2, FYB2, DSCAML1, C2, METRN, SDR42E2, IGFLR1, YWHAE, TMEM144, TNFSF4, RASSF10, PNPLA1, ZBTB42, FCN1, KCNJ2, CARD6, FGF18, PCDHB12, CHRNB3, CD226, PRB3,
FAM9B, TAFA3, CCN3, PDCD1LG2, ELFN2, VWA7, TREH, GRK7, SLC6A13, WFDC8, KLF1, POU4F1, C11orf91, SLC36A2, CCL28, FREM3, GPAT3, ETFBKMT, S1PR1, H2BC18, NYAP1, PRKAB2, AMMECR1L, PLPPR1, NPY5R,
APEH, LDHD, DRC8, CHMP4A, BCL3, PTCH1, ELK4, COL8A1, ABCD1, CCT3, MTARC1, DNAAF3, ETF1, STX10, MIER1, SLC6A9, CATSPERQ, LRRTM1, MTCL3, IRF4, SLC17A6, JADE1, TAS2R31, VAMP1, ADNP,
RGMB, RELA, EEF1AKMT2, RSPRY1, PBXIP1, MTO1, ACACB, FBXL2, GBA1, C1QTNF7, CACNB3, SH3KBP1, ENPP3, OR1F1, TST, PBDC1, GIPR, KCNA3, SLC25A17, SLC35F3, SPEF2, MTPN, ZNF589, TLR2, CARD8,
OXTR, NOS2, NOL3, USP9X, MIMS1, NCEH1, LIME1, ZIK1, PSMD2
